Organism: Homo sapiens
Source: Enrichr library LINCS L1000 Chem Pert
Set type: genes differentially expressed after treatment with a drug or compound
Resource: https://clue.io/

Up-regulated or higher (100):
- EPHX1 (epoxide hydrolase 1)
- ADRB2 (adrenoceptor beta 2)
- GADD45B (growth arrest and DNA damage inducible beta)
- FADS3 (fatty acid desaturase 3)
- DCN (decorin)
- PTGDS (prostaglandin D2 synthase)
- PDCD4 (programmed cell death 4)
- TPM1 (tropomyosin 1)
- FRZB (frizzled related protein)
- NEDD9 (neural precursor cell expressed, developmentally down-regulated 9)
- LGALS3BP (galectin 3 binding protein)
- CYP1B1 (cytochrome P450 family 1 subfamily B member 1)
- MATN2 (matrilin 2)
- FGFR3 (fibroblast growth factor receptor 3)
- CRYAB (crystallin alpha B)
- ID3 (inhibitor of DNA binding 3)
- ALDH2 (aldehyde dehydrogenase 2 family member)
- C1R (complement C1r)
- PCGF2 (polycomb group ring finger 2)
- CTSD (cathepsin D)
- PTGER4 (prostaglandin E receptor 4)
- LGALS3 (galectin 3)
- ABLIM1 (actin binding LIM protein 1)
- HOXC6 (homeobox C6)
- SCPEP1 (serine carboxypeptidase 1)
- STON1 (stonin 1)
- TPP1 (tripeptidyl peptidase 1)
- ATP1B1 (ATPase Na+/K+ transporting subunit beta 1)
- SLPI (secretory leukocyte peptidase inhibitor)
- DNAJB2 (DnaJ heat shock protein family (Hsp40) member B2)
- GPRC5B (G protein-coupled receptor class C group 5 member B)
- PALLD (palladin, cytoskeletal associated protein)
- GPNMB (glycoprotein nmb)
- VAT1 (vesicle amine transport 1)
- SFRP4 (secreted frizzled related protein 4)
- SIDT2 (SID1 transmembrane family member 2)
- OLFML2A (olfactomedin like 2A)
- COL1A1 (collagen type I alpha 1 chain)
- ASS1 (argininosuccinate synthase 1)
- CLU (clusterin)
- IFI6 (interferon alpha inducible protein 6)
- CREG1 (cellular repressor of E1A stimulated genes 1)
- HOXB7 (homeobox B7)
- PTGIS (prostaglandin I2 synthase)
- C7 (complement C7)
- HSPB8 (heat shock protein family B (small) member 8)
- LBH (LBH regulator of Wnt signaling pathway)
- ACTA2 (actin alpha 2, smooth muscle)
- PDGFD (platelet derived growth factor D)
- OLFM4 (olfactomedin 4)
- SCGB2A1 (secretoglobin family 2A member 1)
- SERPINB9 (serpin family B member 9)
- MGP (matrix Gla protein)
- PLSCR4 (phospholipid scramblase 4)
- MAOA (monoamine oxidase A)
- CDKN1C (cyclin dependent kinase inhibitor 1C)
- C3 (complement C3)
- GRN (granulin precursor)
- FOLR1 (folate receptor alpha)
- HSPB1 (heat shock protein family B (small) member 1)
- FBLN1 (fibulin 1)
- BST2 (bone marrow stromal cell antigen 2)
- NFKBIA (NFKB inhibitor alpha)
- PIR (pirin)
- ATF3 (activating transcription factor 3)
- PLAAT4 (phospholipase A and acyltransferase 4)
- HMOX1 (heme oxygenase 1)
- CDKN2C (cyclin dependent kinase inhibitor 2C)
- ALDH3A2 (aldehyde dehydrogenase 3 family member A2)
- NLRP2 (NLR family pyrin domain containing 2)
- FBLN5 (fibulin 5)
- ALDH1A1 (aldehyde dehydrogenase 1 family member A1)
- BBOX1 (gamma-butyrobetaine hydroxylase 1)
- MMP7 (matrix metallopeptidase 7)
- TAGLN (transgelin)
- SYNPO (synaptopodin)
- JAG1 (jagged canonical Notch ligand 1)
- ADH1B (alcohol dehydrogenase 1B (class I), beta polypeptide)
- TNFSF10 (TNF superfamily member 10)
- LUM (lumican)
- PAPSS2 (3'-phosphoadenosine 5'-phosphosulfate synthase 2)
- TCEAL9 (transcription elongation factor A like 9)
- IFI27 (interferon alpha inducible protein 27)
- C1S (complement C1s)
- ST6GALNAC2 (ST6 N-acetylgalactosaminide alpha-2,6-sialyltransferase 2)
- BTG2 (BTG anti-proliferation factor 2)
- TSC22D3 (TSC22 domain family member 3)
- COL3A1 (collagen type III alpha 1 chain)
- ABHD4 (abhydrolase domain containing 4, N-acyl phospholipase B)
- CDH3 (cadherin 3)
- CXCL14 (C-X-C motif chemokine ligand 14)
- CALD1 (caldesmon 1)
- SLC27A3 (solute carrier family 27 member 3)
- FGFR2 (fibroblast growth factor receptor 2)
- ZIC1 (Zic family zinc finger 1)
- TUBB2B (tubulin beta 2B class IIb)
- PLXNB2 (plexin B2)
- TMT1A (thiol methyltransferase 1A)
- GAA (alpha glucosidase)
- ANXA4 (annexin A4)

Down-regulated or lower (41):
SPRY2, PKIA, PTGS2, TNFAIP6, MCUR1, DHRS2, DUSP4, HAS2, PITPNC1, PPBP, CCND1, PHLDA1, ETV1, DUSP6, S100P, HP, SPRY4, SFTPB, IGHM, G0S2, AREG, PLAUR, MAP4K4, TM4SF1, ACAT2,
STX1A, ARL4C, NRIP1, MMP1, TNC, H4C3, UAP1, STC1, SNRPB, DKK1, RAD51C, SLC6A14, MMP9, STEAP1, FGG, PNP

Gene list: LJP006 HME1 24H-afatinib-0.12
